LJP007 PC3 24H-SB-525334-3.33
Homo sapiens, Enrichr library LINCS L1000 Chem Pert

Set type: genes differentially expressed after treatment with a drug or compound
Resource: https://clue.io/

Up-regulated or higher (17):
ACAA1, ANXA3, CHAC1, CNPY3, CXCR4, CYP3A5, EGR1, FUT4, GREM1, LYST, PAN2, PLAAT3, PLAC8, POLG2, PROM1, SOD2, SPON2

Down-regulated or lower (43):
A2M ABCC5 ACSL4 BEX1 CCNE2 CXADR CXCL14 ENPP1 EPAS1 EPB41L3 EZR GJA1 GLIPR1 GRB10 GSDME HES1 HLA-DRA IGFBP3 LYZ MERTK MYLK PCSK1N PDGFC QPCT RANBP2
RNASE1 S100A8 SCARB2 SELENOP SLC16A1 SNAP25 SPARC SPOCK1 STAB1 TGFB1 THBS1 TIMP3 TM4SF1 TMEM158 TRD TXNDC9 VDAC1 VSIG4
